Set: Sox2 KO mouse GSE55738 sample 2990
Species: Mus musculus
Database: Enrichr library Gene Perturbations from GEO
Study: GSE55738
Set type: genes differentially expressed after knockdown, knockout, mutation or overexpression of the named gene
Resource: http://www.ncbi.nlm.nih.gov/geo/

Up-regulated or higher (290):
Fgl2, Ttc28, Plekhg1, Pla1a, Rbp2, Igf1, Tmt1a2, Slc25a16, Mttp, Rsad2, Kctd4, Slfn10, Fstl1, Oasl2, Aspn, Myzap, Arsj, H4c1, Mterf2, AI451250, Csrnp2, Ldlrap1, Ephx3, Gapdhs, Cst6,
Zfp696, Dnajb9, Pnpla3, Dnmt3l, Ddx3y, Ttc9, Dpt, Sprr2j-ps, Omd, Sfrp2, Kif26a, Tslp, Pamr1, Cilp, Srpx2, Hspa2, Rhov, Sertad1, Arg2, Eif2s3y, Pdgfra, Rasd1, Cpxm1, Serping1, Pld1,
Ctsk, Col3a1, Itm2a, Cgref1, Pla2g4b, Rcn3, Ovol2, Ints1, Ifitm1, Zfp772, Zfp994, Rps6, Dsc1, Zfp758, Nanos1, Mmp23, Kdm5d, Hpgds, Tmprss11e, Aqp1, Tulp4, Mfrp, Pcdhb9, Dsg1b, Lrp11,
Lum, Ostf1, Gm3373, G530011O06Rik, Dio2, Dcn, Tdh, Hes1, Edn2, Prss35, Clec7a, Cdh11, Mela, Slc25a48, Ang, AI506816, Gjb2, Usp18, Apol8, Ivd, Nppb, Mylk, Gt(ROSA)26Sor, Vim, Ifi44,
Rrad, Clec2g, Serpina3n, 1500015A07Rik, Tgm5, D7Ertd413e, Colec12, Syt16, Loxl2, F2r, Tent5b, Bicc1, C1qtnf3, Col11a1, Csgalnact1, Crabp1, Adamts2, Dbp, Lats1, Taf4b, Ccn4, Svep1, Ccl3, Ttpa, Cpeb1,
Gpr35, Col6a3, Rhoj, Spon1, Ndrg4, Irgm2, Mdm2, Sparcl1, Fbn1, A130040M12Rik, 9230114K14Rik, BC026600, Ggct, Mxra8, Lrrc15, Col6a1, Antxr2, Cuedc1, Abtb2, Abi3bp, Grem1, Apod, Mex3b, Klf2, Tnn,
Jchain, H3c14, Lgals3bp, Gbp3, Atp6v1b1, Adat2, Pcolce, Prr9, Pramel12, Pxylp1, Flg, Tent5c, Stfa2l1, Sytl2, 2310034O05Rik, Col1a1, Mmp2, 1700010D01Rik, Igha, Gbe1, Postn, Tgds, Manba, Gypc, Tmem154,
Tfap2c, Prss22, Epgn, Rgs5, Fam177a, Fgfbp3, B3gnt9, Cnnm2, Mmp11, Vgll3, Ivl, Baiap2l1, Olfml2b, 5430414B19Rik, Ace2, Igkv6-23, Col5a1, AI845619, Loxl1, C1qtnf2, Esr1, Tprkb, Adamts12, Wfdc12, Gjb6,
Pierce1, Rgcc, Ccdc25, Higd1c, Tnfsf9, Afg2b, C1qa, Abhd1, Lyz2, Tcp11l2, 4933411B09Rik, B3galt6, Ms4a4d, Nptx1, Pcdhb16, Bgn, Acaa1b, Gpr176, Slc6a4, Cyp3a13, Kdm1b, Slc31a2, Fbln5, Lypd5, 2010004M13Rik,
Trex2, Hao1, Col5a2, Mst1, Celf5, Pdgfrb, Hexim1, Grem2, GM19491, Chac1, Zfp809, Dnph1, Serpinb6c, Olfml3, Nrep, Gm8615, Pcnx4, Ppp1r3b, Itga2, Pla2g4f, Ms4a10, H3c15, Zfp119b, Uty, Sirt1,
Dlx2, Atp13a4, Zfp52, BC023969, Col6a2, Jarid2, Dusp2, H2-T11-ps, Ifit1, Rhob, 4930519L02Rik, Utp14b, Fcgr2b, Lonrf3, Ttc22, Tnfaip6, B230214O09Rik, Fhod3, Zfand2a, D730035F11Rik, Gm94, Sprr2i, Zic1, H2bc18, C630043F03Rik,
Ly6m, Col1a2, Fam241b, Xlr4b, Osgin1, Endou, Slc2a9, Ptk7, Fcna, Itgbl1, Mamdc2, Fn1, Myo7a, Zfp296, Tinagl1

Down-regulated or lower (309):
1110002E22Rik, 1200016E24RIK, 130004C03, 1500009L16Rik, 2310058N22Rik, 2700079J08Rik, 3110005L21Rik, 5430404G13Rik, 5730411F24Rik, 5830407P18Rik, 5930405F01Rik, 5930427L02Rik, 8030447M02Rik, 9130221J17Rik, 9330112F22Rik, 9430037O13Rik, 9530086O07Rik, 9630010G10Rik, A230058F20Rik, Aadac, Acox2, Adgrg2, Adgrg6, Afap1l1, AI314760,
Aim2, Alcam, Aldh3a1, Ankrd52, Anxa13, Apobec3, Arg1, Arhgap44, Artn, Arxes2, Aspa, AU015263, AU020206, B230117O15Rik, B430007K19RIK, B430316J06Rik, B4galnt4, B4galt6, Basp1, Bfsp1, Bhlhb9, Bhlhe22, Bora, C130015C19, C1s1,
C3, C430003N24Rik, Cadm4, Calcb, Calhm6, Casp12, Casp3, Cbr2, Cbx6, Ccl2, Ccl20, Ccl21a, Ccnd2, Cd74, Cdc42ep2, Cdca7l, Cdkn2a, Ceacam1, Cers4, Ces1g, Ch25h, Chi3l1, Chil3, Chil4, Clca1,
Clca2, Cldn7, Clstn2, Clu, Cnksr3, Crisp1, Csf2, Csf3, Csn1s1, Csrp2, Ctsz, Cxcl2, Cxcl3, Cxcl5, Cyba, Cyp26b1, D030041H20RIK, D130023J23RIK, D13Ertd666e, D15Wsu126e, D16Ertd780e, D17H6S56E-5, D1Ertd564e, D3Ertd740e, D8Ertd51e,
Dhx16, Dlx1, Dmrta2, Dock11, Dynap, Dynlt1a, Ear12, Ecm1, Eid2, Eif2s1, Elovl3, Emb, Emp1, Enpp1, Epha7, Ephb1, Eva1a, Evl, F3, Fa2h, Fabp4, Fabp7, Fam81a, Far2, Fbln7,
Fbxo32, Fgd5, Flrt1, Fst, Fuom, G730013B05Rik, Gadl1, Galnt18, Gc, Gjb3, Gjb4, Glul, Gm12606, Gm14137, GM19773, Gm2590, Gm3579, Gm3924, Gm6756, Gpld1, Gria3, Grik1, Guca2a, H19, H2-Aa,
H2-Ab1, H2-DMa, H2-DMb1, H2-Ea, H2-Eb1, H2-Q7, H60c, Has2, Hoxa9, Hs6st2, Hyi, Id4, Ifi205, Ifi209, Ifi211, Igf2bp2, Igfbp3, Il10, Il13ra2, Il1a, Il1r2, Il2rg, Inhba, Irx1, Irx4,
Itgb8, Krt12, Krt13, Krt15, Krt18, Krt42, Krt79, Lcn2, Lemd1, Lmntd1, LOC100041885, LOC100504784, LOC100505027, Lpar3, Lpar6, Lpl, Ltbp2, Ltf, Lyrm4, Mab21l3, Mal, Maob, Matcap2, Mgll, Mmp9,
Mndal, Myb, Myef2, Myh1, Ncapg2, Neil3, Notum, Noxo1, Nppc, Nrn1, Nuak1, Olr1, Orm1, Paox, Parm1, Pcbd1, Pde3b, Pdgfc, Pglyrp1, Phgdh, Piwil2, Pkig, Plaur, Plch1, Plscr1,
Ppbp, Ppm1h, Ppp1r14a, Ppp1r14c, Prkar2b, Prkd1, Prl2c2, Prom1, Prss23, Ptger2, Pthlh, Rad51b, Raet1a, Rai14, Ramp2, Rbp1, Rerg, Rflnb, Rgs10, Rhoc, Rnf125, Ror2, Rpl17, Samsn1, Sbno2,
Schip1, Scpep1, Selenbp1, Selp, Serhl, Serpina3g, Serpina9, Serpinb7, Serpinb9, Serpine2, Sertad4, Sgo2a, Sh3bp2, Slc16a12, Slc16a7, Slc1a1, Slc26a4, Slc27a3, Slc35f3, Slc38a1, Slc39a4, Slc47a1, Slc7a8, Slit2, Sostdc1,
Sox11, Sox2, Spink4, Sprr3, Stil, Sting1, Stmn2, Stra6, Tedc1, Tex15, Tex52, Tfpi2, Tgfb3, Thoc2l, Tk1, Tmem176a, Tmem176b, Tmem178, Tmem269, Tnfaip2, Tnfsf13os, Tns3, Trim47, U90926, Uox,
Vnn1, Wfdc2, Wnt16, Wnt3, Xist, Zfp13, Zfp422, Zfp991, Znf41-ps
